Set: CPC003 HA1E 6H-bongkrekic acid-10.0
Species: Homo sapiens
Database: Enrichr library LINCS L1000 Chem Pert
Set type: genes differentially expressed after treatment with a drug or compound
Resource: https://clue.io/

Up-regulated or higher (132):
DEFB1, ZWILCH, TAPBPL, AOX1, COPS7B, LILRB3, WASHC5, CHAC1, PIP, ITGA10, INTS9, ITGA7, CRYGA, MPZL1, SYNRG, DCSTAMP, CRYGC, GAL, COCH, IQCH, CRYGB, MTA1, ITCH, IL6ST, ZWINT,
PATJ, ADGRG1, PARM1, ZNF821, ITGA1, NCR1, FRZB, KATNA1, PPP1CA, TCP10L, IRF1, CHN1, PRPF4, SPICE1, NOX4, CLIP1, CTTN, TCP11L1, RPS6KB1, DPF2, GCAT, PCNA, CYP2R1, MAPRE3, NUBP2,
UBR7, TJAP1, KLHL26, GNA15, DOCK9, CHRNA5, DYRK3, AHCYL2, STAMBP, GRK6, RPA1, KCNQ2, TGM2, HSPG2, INPP1, IFT81, SIGLEC8, IFNW1, IMPG1, PLPBP, RGS17, DTNA, PPP2R5D, IPO9, ADK,
MLEC, HUS1, IGKC, IFNAR1, PLIN3, HDC, ALG8, RNH1, PRPF18, NOX5, POU3F2, NCK1, PKP3, POLR2I, KRT4, ULK2, FMO5, TBC1D1, PSMD10, CPOX, NRXN3, OSBPL7, KNL1, LAMC3, CDH3,
WFDC8, ACAA2, NPAS2, HFE, HAVCR1, PRKX, ZNF83, IGF1R, GRIN1, KERA, BDH2, CEP76, YME1L1, ITGA2B, HUNK, NEUROG3, CALU, IL16, CNDP2, HTR5A, LHCGR, INO80B, TCEAL4, TM4SF1, NPEPL1,
PSG3, CUL9, ARID4B, MPP3, PDLIM4, PGAM1, PTMA

Down-regulated or lower (69):
ABCD1, ABCF3, APOC4, ARHGAP15, ASAP3, ASGR2, ASMT, ATOX1, ATP4A, BBS4, BNC2, BRD4, BTC, CA12, CACNB1, CALM1, CASP2, CCDC85B, CCHCR1, CDC40, CDH2, CDT1, CLDN18, CMKLR1, COL2A1,
CRK, CRYZ, CSH1, CUEDC1, CXCL13, DAG1, DENR, DNASE1L1, DSP, EBAG9, EDA, EDDM3B, EDNRB, EIF4E2, ELK4, ELOC, ESS2, FOXO4, GAS2, GORASP2, HCG4B, HEBP1, HLTF, IGFBP1, IGFBP2,
INTS3, LIPC, NOP14-AS1, NTRK2, PDIA6, PIK3C2B, PLEKHH3, PLEKHJ1, RAB27A, REG1CP, REX1BD, RNPS1, RPL39L, SDHB, SLC25A16, SLC2A6, TSPAN3, VIPAS39, WIPI1
